Organism: Homo sapiens
Source: Enrichr library LINCS L1000 Chem Pert
Set type: genes differentially expressed after treatment with a drug or compound
Resource: https://clue.io/

Up-regulated or higher (53):
- TSR3 (TSR3 ribosome maturation factor)
- NRIP3 (nuclear receptor interacting protein 3)
- ARL2BP (ARF like GTPase 2 binding protein)
- EZR (ezrin)
- ZWILCH (zwilch kinetochore protein)
- KIRREL1 (kirre like nephrin family adhesion molecule 1)
- GAS2 (growth arrest specific 2)
- ITIH4 (inter-alpha-trypsin inhibitor heavy chain 4)
- GREM1 (gremlin 1, DAN family BMP antagonist)
- PPP6R1 (protein phosphatase 6 regulatory subunit 1)
- PRKG1 (protein kinase cGMP-dependent 1)
- HLA-DQB1 (major histocompatibility complex, class II, DQ beta 1)
- NCKAP1 (NCK associated protein 1)
- COL4A3 (collagen type IV alpha 3 chain)
- NRIP2 (nuclear receptor interacting protein 2)
- DENND5B (DENN domain containing 5B)
- IGLV6-57 (immunoglobulin lambda variable 6-57)
- WASHC3 (WASH complex subunit 3)
- MBNL1 (muscleblind like splicing regulator 1)
- IGSF3 (immunoglobulin superfamily member 3)
- VCL (vinculin)
- ITFG2 (integrin alpha FG-GAP repeat containing 2)
- SLC29A1 (solute carrier family 29 member 1 (Augustine blood group))
- ABCF2 (ATP binding cassette subfamily F member 2)
- NOP14-AS1 (NOP14 antisense RNA 1)
- PARM1 (prostate androgen-regulated mucin-like protein 1)
- HR44
- HECA (HECA ribonucleoprotein granule regulator)
- ART3 (ADP-ribosyltransferase 3 (inactive))
- RAB5C (RAB5C, member RAS oncogene family)
- IGFBP2 (insulin like growth factor binding protein 2)
- ATP6V1E1 (ATPase H+ transporting V1 subunit E1)
- PRR5 (proline rich 5)
- GPHN (gephyrin)
- DECR2 (2,4-dienoyl-CoA reductase 2)
- TNPO2 (transportin 2)
- IL16 (interleukin 16)
- CLEC10A (C-type lectin domain containing 10A)
- PCMT1 (protein-L-isoaspartate (D-aspartate) O-methyltransferase)
- ARHGEF10 (Rho guanine nucleotide exchange factor 10)
- SNHG20 (small nucleolar RNA host gene 20)
- ZWINT (ZW10 interacting kinetochore protein)
- APEH (acylaminoacyl-peptide hydrolase)
- FOXM1 (forkhead box M1)
- CCNC (cyclin C)
- EIF4E (eukaryotic translation initiation factor 4E)
- KIF25 (kinesin family member 25)
- HCG4B (HLA complex group 4B)
- CALM1 (calmodulin 1)
- ARHGAP35 (Rho GTPase activating protein 35)
- SERPINA6 (serpin family A member 6)
- CNPPD1 (cyclin Pas1/PHO80 domain containing 1)
- SEC23A (SEC23 homolog A, COPII component)

Down-regulated or lower (150):
- ADCY9 (adenylate cyclase 9)
- GLIPR1 (GLI pathogenesis related 1)
- PROM1 (prominin 1)
- ACTC1 (actin alpha cardiac muscle 1)
- FFAR2 (free fatty acid receptor 2)
- CISD1 (CDGSH iron sulfur domain 1)
- EBF2 (EBF transcription factor 2)
- GBA3 (glucosylceramidase beta 3 (gene/pseudogene))
- APOC4 (apolipoprotein C4)
- CCDC40 (coiled-coil domain 40 molecular ruler complex subunit)
- CTNNA1 (catenin alpha 1)
- BDH2 (3-hydroxybutyrate dehydrogenase 2)
- DCP1A (decapping mRNA 1A)
- DSG2 (desmoglein 2)
- HMGCR (3-hydroxy-3-methylglutaryl-CoA reductase)
- RAB4A (RAB4A, member RAS oncogene family)
- COASY (Coenzyme A synthase)
- CDC14B (cell division cycle 14B)
- ASIC2 (acid sensing ion channel subunit 2)
- MISP (mitotic spindle positioning)
- RAI14 (retinoic acid induced 14)
- NSUN6 (NOP2/Sun RNA methyltransferase 6)
- LSR (lipolysis stimulated lipoprotein receptor)
- CRYGB (crystallin gamma B)
- PTPN21 (protein tyrosine phosphatase non-receptor type 21)
- DCAF15 (DDB1 and CUL4 associated factor 15)
- PGAP4 (post-GPI attachment to proteins GalNAc transferase 4)
- CLCN7 (Cl-/H+ antiporter 7)
- FEZ2 (fasciculation and elongation protein zeta 2)
- C1orf35 (chromosome 1 open reading frame 35)
- GART (phosphoribosylglycinamide formyltransferase, phosphoribosylglycinamide synthetase, phosphoribosylaminoimidazole synthetase)
- ANXA7 (annexin A7)
- INPP1 (inositol polyphosphate-1-phosphatase)
- DNAJC3 (DnaJ heat shock protein family (Hsp40) member C3)
- CA12 (carbonic anhydrase 12)
- ABCD1 (ATP binding cassette subfamily D member 1)
- KCNJ16 (potassium inwardly rectifying channel subfamily J member 16)
- HSPH1 (heat shock protein family H (Hsp110) member 1)
- CDH9 (cadherin 9)
- ARSD (arylsulfatase D)
- DECR1 (2,4-dienoyl-CoA reductase 1)
- NUP188 (nucleoporin 188)
- CORO1A (coronin 1A)
- DCPS (decapping enzyme, scavenger)
- TMEM230 (transmembrane protein 230)
- GABRR2 (gamma-aminobutyric acid type A receptor subunit rho2)
- MTMR7 (myotubularin related protein 7)
- NAXD (NAD(P)HX dehydratase)
- MRPS16 (mitochondrial ribosomal protein S16)
- HNRNPH2 (heterogeneous nuclear ribonucleoprotein H2)
- CREB3L1 (cAMP responsive element binding protein 3 like 1)
- PWP1 (PWP1 homolog, endonuclein)
- CUL4B (cullin 4B)
- IMPDH1 (inosine monophosphate dehydrogenase 1)
- FAM131B (family with sequence similarity 131 member B)
- BSPRY (B-box and SPRY domain containing)
- B4GALT1 (beta-1,4-galactosyltransferase 1)
- MAPKAPK5 (MAPK activated protein kinase 5)
- COPS8 (COP9 signalosome subunit 8)
- SMIM7 (small integral membrane protein 7)
- ZNHIT2 (zinc finger HIT-type containing 2)
- HLA-DRA (major histocompatibility complex, class II, DR alpha)
- CCDC15 (coiled-coil domain containing 15)
- PPP2R5D (protein phosphatase 2 regulatory subunit B'delta)
- CLCA2 (chloride channel accessory 2)
- CCL5 (C-C motif chemokine ligand 5)
- FERMT2 (FERM domain containing kindlin 2)
- BRCA2 (BRCA2 DNA repair associated)
- ARID1A (AT-rich interaction domain 1A)
- FAM50B (family with sequence similarity 50 member B)
- CD164 (CD164 molecule)
- AIP (AHR interacting HSP90 co-chaperone)
- FBXO5 (F-box protein 5)
- ALDH7A1 (aldehyde dehydrogenase 7 family member A1)
- BTN2A1 (butyrophilin subfamily 2 member A1)
- PIN1 (peptidylprolyl cis/trans isomerase, NIMA-interacting 1)
- SMARCA4 (SWI/SNF related BAF chromatin remodeling complex subunit ATPase 4)
- RRP12 (ribosomal RNA processing 12 homolog)
- FMO2 (flavin containing dimethylaniline monoxygenase 2)
- CDK13 (cyclin dependent kinase 13)
- CCDC33 (coiled-coil domain containing 33)
- EBP (EBP cholestenol delta-isomerase)
- ATG9A (autophagy related 9A)
- TMEM109 (transmembrane protein 109)
- BMAL1 (basic helix-loop-helix ARNT like 1)
- CLCN6 (Cl-/H+ antiporter 6)
- ASPM (assembly factor for spindle microtubules)
- CRYGA (crystallin gamma A)
- XK (X-linked Kx blood group antigen, Kell and VPS13A binding protein)
- PTGER3 (prostaglandin E receptor 3)
- OXA1L (OXA1L mitochondrial inner membrane insertase)
- MTCL1 (microtubule crosslinking factor 1)
- CCHCR1 (coiled-coil alpha-helical rod protein 1)
- AP1M2 (adaptor related protein complex 1 subunit mu 2)
- METRN (meteorin, glial cell differentiation regulator)
- CPSF1 (cleavage and polyadenylation specific factor 1)
- ADAM5 (ADAM metallopeptidase domain 5 (pseudogene))
- TSKU (tsukushi, small leucine rich proteoglycan)
- ADAR (adenosine deaminase RNA specific)
- GYPA (glycophorin A (MNS blood group))
- E2F2 (E2F transcription factor 2)
- APMAP (adipocyte plasma membrane associated protein)
- GNAS (GNAS complex locus)
- AGPAT1 (1-acylglycerol-3-phosphate O-acyltransferase 1)
- HMGCS1 (3-hydroxy-3-methylglutaryl-CoA synthase 1)
- CCNL1 (cyclin L1)
- NALF2 (NALCN channel auxiliary factor 2)
- EWSR1 (EWS RNA binding protein 1)
- ABCC8 (ATP binding cassette subfamily C member 8)
- ZNHIT6 (zinc finger HIT-type containing 6)
- ACAT2 (acetyl-CoA acetyltransferase 2)
- KHDC4 (KH domain containing 4, pre-mRNA splicing factor)
- AGL (amylo-alpha-1,6-glucosidase and 4-alpha-glucanotransferase)
- ABCC6 (ATP binding cassette subfamily C member 6)
- ATP9A (ATPase phospholipid transporting 9A)
- DLEC1 (DLEC1 cilia and flagella associated protein)
- COPS7B (COP9 signalosome subunit 7B)
- ENPP1 (ectonucleotide pyrophosphatase/phosphodiesterase 1)
- CLOCK (clock circadian regulator)
- CRCT1 (cysteine rich C-terminal 1)
- ADM (adrenomedullin)
- DYRK2 (dual specificity tyrosine phosphorylation regulated kinase 2)
- PGRMC1 (progesterone receptor membrane component 1)
- ATF5 (activating transcription factor 5)
- MELK (maternal embryonic leucine zipper kinase)
- LOC100508797
- DMWD (DM1 locus, WD repeat containing)
- NOP16 (NOP16 nucleolar protein)
- CACNB2 (calcium voltage-gated channel auxiliary subunit beta 2)
- H2BC8 (H2B clustered histone 8)
- GYS1 (glycogen synthase 1)
- SOCS2 (suppressor of cytokine signaling 2)
- TEX264 (testis expressed 264, ER-phagy receptor)
- CHEK1 (checkpoint kinase 1)
- ABCG1 (ATP binding cassette subfamily G member 1)
- ZNF586 (zinc finger protein 586)
- PPIL2 (peptidylprolyl isomerase like 2)
- EPHA3 (EPH receptor A3)
- DAPK2 (death associated protein kinase 2)
- ABR (ABR activator of RhoGEF and GTPase)
- ATP2B1 (ATPase plasma membrane Ca2+ transporting 1)
- CTSE (cathepsin E)
- IL1R1 (interleukin 1 receptor type 1)
- GAR1 (GAR1 ribonucleoprotein)
- ATPAF2 (ATP synthase mitochondrial F1 complex assembly factor 2)
- IFI44L (interferon induced protein 44 like)
- ANO10 (anoctamin 10)
- KBTBD2 (kelch repeat and BTB domain containing 2)
- GULP1 (GULP PTB domain containing engulfment adaptor 1)
- EHMT1 (euchromatic histone lysine methyltransferase 1)

Gene list: CPC008 A375 24H-ncgc00182608-01-10.0
